Organism: Homo sapiens
Source: Harmonizome dataset NIBR DRUG-seq U2OS MoA Box Gene Expression Profiles
Set type: drug perturbation
Association: gene-drug perturbation associations by differential expression of gene following drug perturbation
Measurement: gene expression by RNA-seq

Increased expression (4):
- PPDPF (pancreatic progenitor cell differentiation and proliferation factor)
- SKP1 (S-phase kinase associated protein 1)
- MYL6 (myosin light chain 6)
- RPL28 (ribosomal protein L28)

Decreased expression (7):
- GTSE1 (G2 and S-phase expressed 1)
- EHMT2 (euchromatic histone lysine methyltransferase 2)
- ADCK5 (aarF domain containing kinase 5)
- PPP1R26 (protein phosphatase 1 regulatory subunit 26)
- GIT1 (GIT ArfGAP 1)
- B3GALT6 (beta-1,3-galactosyltransferase 6)
- HELZ2 (helicase with zinc finger 2)

Gene list: AB-22-AI49_0.01uM
Dose=0.01uM, Arbaclofen, GABA(B) Agonists targeting GABBR1, GABBR2 (Novartis, 44602)
Link: https://pubchem.ncbi.nlm.nih.gov/compound/44602
